Organism: Rattus norvegicus
Source: Enrichr library DrugMatrix
Set type: genes differentially expressed in rat or human cells and tissues after a compound
Resource: https://ntp.niehs.nih.gov/drugmatrix/

Up-regulated or higher (308):
Cth, Serpina7, P4hb, Ubl3, Acox2, Akr7a3, Lamtor2, Irf2bpl, Ctsc, Ndufs7, Tmem263, Cr1l, Pcbp1, Larp4b, C4bpa, Apoa2, Nipsnap1, Sorbs1, Rpl12, Rps20, Mrps30, LOC685548, Echs1, Gpr21, Fyttd1,
Vdac3, Ptgr1, Lyplal1, Dync1i2, Gtf2h5, Scn4a, Gstm1, Rps3a, Lrp11, Kank1, Skap2, Sec11c, Zfyve21, Ugdh, Pnrc1, Laptm4b, Ddx24, Nme2, Eef1b2, Rnls, Erp29, Rps8, Cavin3, Sts, Mif,
Copb1, Npm1, Desi2, Tacr1, Psmd2, Sod2, Nit1, Rraga, Prkar2a, Lcn2, Pacc1, Chchd3, Sumo3, Depp1, Sppl2a, Itih4, Sod1, Alas2, Dlat, Cyp3a23-3a1, Lman1, Etf1, Hnrnpk, Copz1, Msmo1,
Atp6v0b, Prph, Cfi, Lrpap1, Cope, Tpt1, Serp1, Tcp1, Llph-ps1, Cyp1a2, Lamp1, Acaa2, Nap1l1, Dhtkd1, C1qbp, Btg2, Uqcc2, Decr1, Emc3, Mrfap1, C2, Tmem256, Sqor, Gsta2, Psma6,
Cisd3, Lypla2, Stt3b, Atp5f1a, Rbp1, Banf1, Tsc22d4, Cnot10, Cyp51, Carhsp1, Gadd45a, Atp6ap2, Egln1, Cldnd1, Cib1, Ppp3ca, Scp2, Phlda1, Jmjd1c, Gstt3, Uqcrc2, Dnajc3, Acly, Upb1, Ifrd1,
Mgst1, Atp6v1a, RT1-Da, Enc1, Cyp2c6, Stat3, Atp2b1, Tmed2, Trappc13, Tspan31, Ssr1, Adora3, Ccs, Aspa, Shb, Atp5f1c, Kdelr1, Fgb, Nherf1, Inhbe, Ufsp2, Pgam1, Ppp2cb, Pecr, Churc1,
Rps10, Chdh, Manf, C9, Ca3, Ankrd13c, Paics, Abcb10, Mrps12, UGT1A6, Ddx6, Serpina10, Psma4, Fabp1, Nfe2l2, Fkbp11, Nus1, LOC120101643, Krcc1, Rpl18, Daam1, Eif3h, Cideb, Ctsl, Ndufb11,
Mrpl43, Mdh2, Cxcl1, Psme2, Zdhhc20, Wdr13, Galnt2, Nr1h4, Itm2c, Pcolce, Gars1, Tmed9, C13h1orf115, Fth1, Ethe1, Tmcc2, Hspe1, Med1, Clta, Mmp2, Fndc3b, Ttc13, Clic2, Akr1d1, Cycs,
Mrpl45, Orm1, Ssr2, Tceal9, Chac1, Gda, Farsb, Nme1, Cd14, Dyrk2, Cnot7, Plau, Cxxc5, Reep6, Glod5, Tmem50a, Vps51, Utp3, Copa, Ube2g2, Ddc, Ybx1, Pdlim1, P2ry2, Smpd1,
RGD1565157, Spop, Cp, RGD1564906, G6pc1, Zfp36l1, Snx3, Ndufa3, Ephx1, Tmem147, Ndufb5, Ndufs2, Lrpprc, Tmed10, Cpb2, Cyp3a18, Akr1a1, Vdac2, Secisbp2l, Fmo5, Slc4a4, Ncoa1, Nipsnap3a, Cebpd, Psmb9,
Slc38a4, Psmb10, Mrpl18, Rfx1, Nlgn2, Mrps31, Pabir1, Mrpl17, Icam1, F5, Rad23b, Fam111a, Psmb4, Prelid1, Selenoi, Cdh1, Hmga2, Fads1, Hspa5, Wdr83os, Tram1, Popdc2, Zfhx4, Ube2b, Idi1,
Vmp1, Spp2, Ints13, Atp5mc1, Ets2, Rbbp7, A2m, Klf6, Cisd2, Ybx3, Fam162a, Arf4, Rexo2, Cd74, Cfl1, Creld2, Ebpl, Dnajb9, Ece1, Pgk1, Ikzf5, Ugt2b15, Esd, Txnip, Clpx,
Hnrnpm, Rpl21, Rpl23, Serpina11, Plg, As3mt, Isyna1, S100a9

Down-regulated or lower (292):
Agpat2, Ndufb8, Akr1c14, Hsd17b6, Araf, Nap1l4, Luc7l2, Hspa8, Vkorc1, Rab5if, Serpind1, C3, Fetub, Marchf6, Rnd2, Tat, Rrp7a, Acy1, Slc22a1, Fcna, Cyp2a2, Uxt, Slc38a3, Gckr, Gbe1,
Isca2, Fads2, Adprs, Lipc, Arhgef19, RGD1561181, Slc10a1, Gc, Prodh2, Slc22a7, Cpn1, Mgat1, Crem, Ppp1r3c, Stard10, Sert1, Atp5f1d, Tmem14c, Ftcd, Ei24, Eif4a1, Pet100, Tmem53, Asgr2, Map2k5,
Mrpl28, Pnp, Pcmtd2, Sparc, Dgat2, Rarres2, Camk1, Psmb7, Ppcs, Arap1, Helz2, Tsku, Stat2, Mpnd, Pgap6, Ldhal1, Rpl32, Amacr, Smad5, Fbxw5, Gsta3, Atp5po, Prdx4, Retsat, Tmem126a,
Selenop, Ahcy, Enpep, Haao, Pgap2, Kcna2, Mrpl32, Sigmar1, Cela1, Sult2a1, Txn1, Eif4e2, Hspb8, Sds, Cd302, Lcat, Hal, Naxd, Pigr, Ccdc47, Mag, Rpl10a, C18h18orf32, Apoc1, Hsd17b10,
Rpl10, Bckdhb, Ttc1, Cdo1, Mgat4b, Txndc15, Rdh11, Nubp1, Nudt4, Nedd8, Cyp7a1, Polg2, Crym, Arf5, Rai14, Ssna1, Enpp2, Rps6, Tollip, Mtarc2, Cyp2e1, Atp5mf, Mtarc1, Nme3, Asic3,
Fbp1, Serping1, Cdc50a, Ammecr1l, Glyatl2, Hsd3b7, Lage3, Mrpl9, Msrb1, Uox, Cbs, Acox1, Mpc1, Dram2, Cmbl, Sar1b, Apoa5, Itih3, Nrep, Vtn, HSD3B, Dpyd, Serpina3m, Use1, Pkdcc,
Dcxr, Spon2, Mpst, Foxa2, Tmem205, Snrnp25, Nr1h3, Uqcrh, Rbm8a, Acadl, Eif2s1, Ltap1, Cnppd1, Pfdn5, Pemt, Inmt, St3gal6, Shmt2, Eif2s2, Alb, Nt5e, Comt, Echdc2, Adra2b, Pkig,
Pccb, Clec4f, Pah, Aldh6a1, Papss2, RGD1565889, Pxmp4, Azgp1, Acads, Tst, Grpel1, Sult1e1, Sdc2, Mrps33, Ppa1, Fcgrt, Swi5, Prdx2, Lmbrd1, Sult1a1, Serpina3n, Hrg, Selenof, Rpl6, Psma2,
Jagn1, Tbca, Rcbtb2, Ang, Asgr1, Trir, Kmt2b, Apcs, Khk, Slc66a2, Yipf1, Plcg1, Kcnt1, Adh1c, Anapc2, Mtch2, Adtrp, Atp13a1, Cox7b, Vps25, Acadm, Ltbp4, Tmed7, Pck1, Plbd2,
Mat1a, Jade1, Urah, Slc7a9, Sptbn1, Bsg, Atp5mc3, Selenow, Ccdc126, Tln2, Slco2b1, Fasn, Slc6a13, Tmem150a, Ugp2, Apoa1, Babam2, Grhpr, Clk4, Serpina3c, Mrps23, Abcc6, Hacl1, Ces1c, Slc25a25,
Mrpl15, Hp, Apoe, S100a16, Cfap20, Aspg, Lrp1, Macrod1, Pts, Hsd17b2, Eif5, Rnase4, Tbce, Ldha, Stac3, Ppp4r3a, Csad, Srd5a1, Stmp1, C1qa, Osgin1, Csrp1, Onecut1, Dpys, Igfbp3,
Rnf10, Cyp4f6, Prkd3, Pttg1ip, G0s2, Gnmt, Prodh1, Rps17, Baat, Bri3, Cxcl12, Erlin1, Ccl6, Tm4sf4, Cyp2c11, Ccng1, Scarb1

Gene list: Sildenafil-420 mg/kg in Water-Rat-Liver-5d
